# BRD-K04546108_JAK3 Inhibitor VI_HA1E_24.0_h_10.0_um

Organism: Homo sapiens
Source: Harmonizome dataset LINCS L1000 CMAP Signatures of Differentially Expressed Genes for Small Molecules
Set type: small molecule perturbation
Association: gene-small molecule associations by differential expression of gene following small molecule perturbation
Measurement: gene expression by L1000 assay

Increased expression (137):
- 1060P11.3
- A2M (alpha-2-macroglobulin)
- ADAM28 (ADAM metallopeptidase domain 28)
- ADAMDEC1 (ADAM like decysin 1)
- ADGRE5 (adhesion G protein-coupled receptor E5)
- AHNAK2 (AHNAK nucleoprotein 2)
- AIM2 (absent in melanoma 2)
- APLP2 (amyloid beta precursor like protein 2)
- ARHGAP29 (Rho GTPase activating protein 29)
- ARHGDIB (Rho GDP dissociation inhibitor beta)
- ARPP19 (cAMP regulated phosphoprotein 19)
- AZGP1 (alpha-2-glycoprotein 1, zinc-binding)
- BCAM (basal cell adhesion molecule (Lutheran blood group))
- BCL2L1 (BCL2 like 1)
- BCR (BCR activator of RhoGEF and GTPase)
- BIRC3 (baculoviral IAP repeat containing 3)
- BMP2 (bone morphogenetic protein 2)
- C1QA (complement C1q A chain)
- C1QB (complement C1q B chain)
- CA1 (carbonic anhydrase 1)
- CA2 (carbonic anhydrase 2)
- CAMK2N1 (calcium/calmodulin dependent protein kinase II inhibitor 1)
- CAPG (capping actin protein, gelsolin like)
- CASP1 (caspase 1)
- CASP7 (caspase 7)
- CCL5 (C-C motif chemokine ligand 5)
- CCN3 (cellular communication network factor 3)
- CCND1 (cyclin D1)
- CCND2 (cyclin D2)
- CD14 (CD14 molecule)
- CD36 (CD36 molecule (CD36 blood group))
- CD9 (CD9 molecule)
- CDC34 (cell division cycle 34, ubiquitin conjugating enzyme)
- COG7 (component of oligomeric golgi complex 7)
- COXFA4L2 (cytochrome c oxidase hypoxia associated subunit FA4L2)
- CXADR (CXADR cell adhesion molecule)
- CXCL10 (C-X-C motif chemokine ligand 10)
- CXCL9 (C-X-C motif chemokine ligand 9)
- CXCR4 (C-X-C motif chemokine receptor 4)
- DCLK1 (doublecortin like kinase 1)
- DDX39A (DExD-box helicase 39A)
- DDX3Y (DEAD-box helicase 3 Y-linked)
- DHRS7 (dehydrogenase/reductase 7)
- DUSP6 (dual specificity phosphatase 6)
- EIF5A (eukaryotic translation initiation factor 5A)
- EPS8L1 (EPS8 signaling adaptor L1)
- EREG (epiregulin)
- F11R (F11 receptor)
- FBP1 (fructose-bisphosphatase 1)
- FHL1 (four and a half LIM domains 1)
- FRMD4B (FERM domain containing 4B)
- GAL (galanin and GMAP prepropeptide)
- GCLC (glutamate-cysteine ligase catalytic subunit)
- GLUL (glutamate-ammonia ligase)
- GPNMB (glycoprotein nmb)
- GSDME (gasdermin E)
- GSN (gelsolin)
- GUCY1A1 (guanylate cyclase 1 soluble subunit alpha 1)
- H1-2 (H1.2 linker histone, cluster member)
- H2BC12 (H2B clustered histone 12)
- HLA-DPA1 (major histocompatibility complex, class II, DP alpha 1)
- HOPX (HOP homeobox)
- HSPA6 (heat shock protein family A (Hsp70) member 6)
- IFNAR1 (interferon alpha and beta receptor subunit 1)
- IGKC (immunoglobulin kappa constant)
- IL1RN (interleukin 1 receptor antagonist)
- IL6R (interleukin 6 receptor)
- INAVA (innate immunity activator)
- INSM1 (INSM transcriptional repressor 1)
- IRF8 (interferon regulatory factor 8)
- ITGB2 (integrin subunit beta 2)
- JAG1 (jagged canonical Notch ligand 1)
- JUN (Jun proto-oncogene, AP-1 transcription factor subunit)
- KCTD12 (potassium channel tetramerization domain containing 12)
- KDM5D (lysine demethylase 5D)
- KLF4 (KLF transcription factor 4)
- KLF6 (KLF transcription factor 6)
- KRT16 (keratin 16)
- KRT17 (keratin 17)
- KRT5 (keratin 5)
- KRT6A (keratin 6A)
- LAPTM5 (lysosomal protein transmembrane 5)
- LYZ (lysozyme)
- MAOA (monoamine oxidase A)
- MMP12 (matrix metallopeptidase 12)
- MMP9 (matrix metallopeptidase 9)
- MRPS2 (mitochondrial ribosomal protein S2)
- NCF2 (neutrophil cytosolic factor 2)
- NELL2 (neural EGFL like 2)
- NPIPB3 (nuclear pore complex interacting protein family member B3)
- NSMAF (neutral sphingomyelinase activation associated factor)
- OLFM1 (olfactomedin 1)
- P2RY14 (purinergic receptor P2Y14)
- PERP (p53 apoptosis effector related to PMP22)
- PHLDA2 (pleckstrin homology like domain family A member 2)
- PLBD1 (phospholipase B domain containing 1)
- PLEK2 (pleckstrin 2)
- PLTP (phospholipid transfer protein)
- PPL (periplakin)
- PRKD2 (protein kinase D2)
- PRNP (prion protein (Kanno blood group))
- PTGER4 (prostaglandin E receptor 4)
- PTHLH (parathyroid hormone like hormone)
- RAB14 (RAB14, member RAS oncogene family)
- RAB38 (RAB38, member RAS oncogene family)
- RGCC (regulator of cell cycle)
- RPS4Y1 (ribosomal protein S4 Y-linked 1)
- RTN1 (reticulon 1)
- S100A8 (S100 calcium binding protein A8)
- SAT1 (spermidine/spermine N1-acetyltransferase 1)
- SELENOP (selenoprotein P)
- SERPINF1 (serpin family F member 1)
- SERPING1 (serpin family G member 1)
- SFN (stratifin)
- SLC43A3 (solute carrier family 43 member 3)
- SLC6A8 (solute carrier family 6 member 8)
- SMAD1 (SMAD family member 1)
- SOS1 (SOS Ras/Rac guanine nucleotide exchange factor 1)
- SOWAHC (sosondowah ankyrin repeat domain family member C)
- SPARCL1 (SPARC like 1)
- SPRR1B (small proline rich protein 1B)
- SPRY2 (sprouty RTK signaling antagonist 2)
- STAB1 (stabilin 1)
- STX1A (syntaxin 1A)
- STX3 (syntaxin 3)
- TACSTD2 (tumor associated calcium signal transducer 2)
- TNFRSF21 (TNF receptor superfamily member 21)
- TRD (T cell receptor delta locus)
- TRDV3 (T cell receptor delta variable 3)
- TRIB3 (tribbles pseudokinase 3)
- TSC22D3 (TSC22 domain family member 3)
- VNN1 (vanin 1)
- WDR47 (WD repeat domain 47)
- YWHAH (tyrosine 3-monooxygenase/tryptophan 5-monooxygenase activation protein eta)
- ZEB1 (zinc finger E-box binding homeobox 1)
- ZFP36L2 (ZFP36 like 2 zinc finger CCCH-type)
- ZNF91 (zinc finger protein 91)

Decreased expression (225):
ACOT13, ACTG2, ADAM12, AKR7A2, ALCAM, ALDH1A3, AMDHD2, AOPEP, APOLD1, AQP3, ASCC3, AURKA, AURKB, B9D1, BAG2, BAMBI, BASP1, BCCIP, BEX3, BICC1, C6orf120, C6orf62, CADM1, CALD1, CALR,
CALU, CAST, CCNA2, CDC25C, CDCA3, CDH11, CDH2, CDKN1B, CDKN3, CEMIP, CENPA, CEP55, CFI, CHL1, CNN1, CNN2, COL10A1, COL11A1, COL18A1, COL1A1, COL5A1, COL5A2, COMP, COX7B, CPS1,
CRISPLD2, CSGALNACT1, CXCL12, CYCS, CYP1B1, DACT1, DHRS2, DKK3, DLGAP5, DPYSL3, DZIP3, EFCAB11, EGF, EID1, EIF4B, EPHA3, EPHB2, EPN2, F3, FAP, FBN1, FHL2, FKBP11, FKBP14, FN1,
FOXF1, FZD6, FZD7, GADD45B, GALNT10, GATA6, GATM, GREB1, GREM1, GSTM3, GSTP1, GULP1, H2AZ2, HAS2, HMGCS1, HMMR, ID1, ID3, ID4, IDH2, IGFBP3, IGFBP5, IL1R1, IL6ST, INHBA,
INSIG1, ITGB5, ITGBL1, ITPR2, KCNMA1, KDELR2, KDELR3, KIF14, KIF20A, KLK11, KRCC1, LAPTM4B, LEF1, LMCD1, LMO2, LOX, LOXL1, LTBP1, LUM, LXN, MAGED1, MAN1A1, MARCKS, MARCKSL1, MATN2,
MBNL2, MEIS3P1, MFAP3L, MRPS33, MYH10, MYL9, NDUFB5, NEK2, NEK7, NEU1, NIPSNAP1, NQO1, NREP, NTS, OLFM4, ORMDL2, OXTR, PAPSS2, PBK, PCM1, PCYOX1L, PDGFD, PDLIM5, PDZRN3, PIMREG,
PLCB4, PLEKHB1, PLK1, PLN, PRAF2, PRKD1, PRSS23, PSIP1, PSMD4, PTGDS, PTP4A1, PTTG1, PYCR1, QKI, QPRT, RAMP1, RARRES1, RPA3, RPL27A, RPL37A, RPL38, RPS11, RPS27L, SCN3A, SDC2,
SEC11A, SERINC5, SERP1, SERPINB9, SERPINE1, SFRP1, SFRP4, SH3BGRL, SH3BP5, SKIC8, SLC19A2, SLC1A1, SLC26A2, SLC2A10, SLC4A4, SLC75A1, SLC7A11, SMC4, SMYD3, SNHG32, SPARC, SPC25, SPINK1, SPOCK1, SUCLG2,
SULF1, SYNGR1, TAB2, TACC3, TCN1, TENT5A, TFPI, TGFBI, THBS1, THY1, TIMP3, TMEM47, TNC, TOX3, TPM1, TPM2, TRAK2, TRPC1, TSPAN8, TUBB6, UBE2C, UCHL1, UQCRB, VCAN, WNT5A
